Gene set: AMG 487
Species: Homo sapiens
Database: Harmonizome dataset DeepCoverMOA Drug Mechanisms of Action
Link: https://pubchem.ncbi.nlm.nih.gov/compound/24957182
Set type: drug perturbation
Association: gene-small molecule associations by differential expression of gene following small molecule perturbation
Measurement: protein expression by mass spectrometry

High expression (100):
- CCDC73 (coiled-coil domain containing 73)
- AZGP1 (alpha-2-glycoprotein 1, zinc-binding)
- BANF1 (barrier to autointegration nuclear assembly factor 1)
- ZNRF2 (zinc and ring finger 2)
- RFXANK (regulatory factor X associated ankyrin containing protein)
- CYP51A1 (cytochrome P450 family 51 subfamily A member 1)
- NALCN (sodium leak channel, non-selective)
- ANKRD24 (ankyrin repeat domain 24)
- ABCC9 (ATP binding cassette subfamily C member 9)
- CACNA1E (calcium voltage-gated channel subunit alpha1 E)
- BBS2 (Bardet-Biedl syndrome 2)
- SERPINE1 (serpin family E member 1)
- ARHGEF35 (Rho guanine nucleotide exchange factor 35)
- SLC35F3 (solute carrier family 35 member F3)
- H2AZ1 (H2A.Z variant histone 1)
- AGFG2 (ArfGAP with FG repeats 2)
- FDFT1 (farnesyl-diphosphate farnesyltransferase 1)
- ZNF616 (zinc finger protein 616)
- MT1F (metallothionein 1F)
- BSDC1 (BSD domain containing 1)
- ACTBL2 (actin beta like 2)
- SH3RF2 (SH3 domain containing ring finger 2)
- SPPL3 (signal peptide peptidase like 3)
- VIM (vimentin)
- TOR2A (torsin family 2 member A)
- FANCD2 (FA complementation group D2)
- AMOT (angiomotin)
- USP33 (ubiquitin specific peptidase 33)
- ALAS1 (5'-aminolevulinate synthase 1)
- KLF2 (KLF transcription factor 2)
- CASZ1 (castor zinc finger 1)
- ARAP2 (ArfGAP with RhoGAP domain, ankyrin repeat and PH domain 2)
- FGFR1OP2 (FGFR1 oncogene partner 2)
- AGPAT2 (1-acylglycerol-3-phosphate O-acyltransferase 2)
- SLC35B1 (solute carrier family 35 member B1)
- TPM1 (tropomyosin 1)
- SOX13 (SRY-box transcription factor 13)
- RCAN1 (regulator of calcineurin 1)
- ARL6IP6 (ARF like GTPase 6 interacting protein 6)
- ZCCHC24 (zinc finger CCHC-type containing 24)
- TMEM263 (transmembrane protein 263)
- CALU (calumenin)
- YAF2 (YY1 associated factor 2)
- BMPR2 (bone morphogenetic protein receptor type 2)
- PFKFB4 (6-phosphofructo-2-kinase/fructose-2,6-biphosphatase 4)
- KCTD21 (potassium channel tetramerization domain containing 21)
- SLC35A1 (solute carrier family 35 member A1)
- SDR16C5 (short chain dehydrogenase/reductase family 16C member 5)
- ABHD2 (abhydrolase domain containing 2, acylglycerol lipase)
- BCORL1 (BCL6 corepressor like 1)
- TMEM62 (transmembrane protein 62)
- RASA4 (RAS p21 protein activator 4)
- DNAH1 (dynein axonemal heavy chain 1)
- MCRIP1 (MAPK regulated corepressor interacting protein 1)
- PUM1 (pumilio RNA binding family member 1)
- ZNF7 (zinc finger protein 7)
- GTF2IRD1 (GTF2I repeat domain containing 1)
- SP4 (Sp4 transcription factor)
- DIP2C (DIP2 acetate--CoA ligase C (putative))
- ADAM19 (ADAM metallopeptidase domain 19)
- GRHL1 (grainyhead like transcription factor 1)
- DENND2B (DENN domain containing 2B)
- PPP1R13B (protein phosphatase 1 regulatory subunit 13B)
- CCDC167 (coiled-coil domain containing 167)
- TRIM7 (tripartite motif containing 7)
- FSD1L (fibronectin type III and SPRY domain containing 1 like)
- TMTC2 (transmembrane O-mannosyltransferase targeting cadherins 2)
- PPP1R3D (protein phosphatase 1 regulatory subunit 3D)
- SS18 (SS18 subunit of BAF chromatin remodeling complex)
- DNAJB5 (DnaJ heat shock protein family (Hsp40) member B5)
- MYH15 (myosin heavy chain 15)
- SLC16A6 (solute carrier family 16 member 6)
- APOB (apolipoprotein B)
- SPC24 (SPC24 component of NDC80 kinetochore complex)
- RPL26 (ribosomal protein L26)
- FANCF (FA complementation group F)
- UBC (ubiquitin C)
- TRIM8 (tripartite motif containing 8)
- TPGS2 (tubulin polyglutamylase complex subunit 2)
- SDCCAG8 (SHH signaling and ciliogenesis regulator SDCCAG8)
- REXO5 (RNA exonuclease 5)
- BCL3 (BCL3 transcription coactivator)
- SLC66A2 (solute carrier family 66 member 2)
- RAB6B (RAB6B, member RAS oncogene family)
- NOTCH3 (notch receptor 3)
- VSNL1 (visinin like 1)
- DOCK11 (dedicator of cytokinesis 11)
- DVL3 (dishevelled segment polarity protein 3)
- ZFP62 (ZFP62 zinc finger protein)
- TANK (TRAF family member associated NFKB activator)
- ARL4C (ARF like GTPase 4C)
- PMPCA (peptidase, mitochondrial processing subunit alpha)
- ZNF584 (zinc finger protein 584)
- R3HDM4 (R3H domain containing 4)
- PEDS1 (plasmanylethanolamine desaturase 1)
- DHRSX (dehydrogenase/reductase X-linked)
- MYLK (myosin light chain kinase)
- ERG28 (ergosterol biosynthesis 28 homolog)
- JUN (Jun proto-oncogene, AP-1 transcription factor subunit)
- SYT17 (synaptotagmin 17)

Low expression (99):
THAP9, CBFA2T2, ARNT2, SPAG17, CCDC57, NF1, KMT2C, AAMDC, TFCP2L1, TTPA, KMT2B, C2CD4C, NPHP3, TLE5, SIDT2, ZNF697, MEGF6, EPHA4, SUMO2, SLC25A39, IFIT3, ATP6V1E2, SKIL, PDRG1, REX1BD,
PLIN2, CEP112, GTF2A2, DTD2, OTC, BCAM, GINS2, ROBO3, NADK, HGFAC, NEB, SERF2, FRS2, CDC25B, RHBDD1, CHCHD1, OXNAD1, AIRIM, PPFIBP1, TNFRSF21, SPATA2, ELOF1, STARD3NL, NKAPD1, ENTR1,
PDGFRL, AMN1, FSTL1, ZNF805, DKK1, TSPAN4, DCAF4, FJX1, WASHC3, RGPD8, PPP1R14C, SMCR8, NDUFAF6, FTL, ATP8B1, IFT70B, ZNF608, ADM, RAP1B, CPA4, C19orf44, PTCD2, F3, HOXA7, PRMT2IP,
NHLRC3, CCDC158, B4GALT2, ZG16B, SESN2, POLR2K, E2F2, PPP1R15B, SPNS1, PPIE, TMEM161A, HSPA8, FGB, SLC15A4, LAMA3, CCDC102A, DOP1A, CENPL, CHAC1, ABCD4, CDIN1, ASB8, IL10RB, LIX1L
